Organism: Mus musculus
Source: Enrichr library RNAseq Automatic GEO Signatures Mouse
Set type: genes differentially expressed between conditions of a GEO RNA-seq study

Up-regulated or higher (250):
2810459M11Rik, Abcd2, Acot1, Adam23, Adamtsl2, Adgra1, Adgrg6, Adra2a, Afap1, Afdn, Agmo, Aldh1a1, Amigo1, Amot, Ank2, Ankrd29, Anks1, Anxa6, Aqp4, Aqp5, Arhgap31, Arhgef26, Atp6v1e2, Atxn1, Atxn7l1,
Bace2, Bag1, Bcan, Bcar3, Bhlhe22, Bmper, Bmpr1b, Boc, Btbd17, C1ql1, Ca12, Cables1, Camkk2, Cap2, Carmil3, Cbr3, Cbs, Ccbe1, Ccdc13, Ccdc177, Chst7, Clip1, Cntn3, Cntn6, Col27a1,
Col4a4, Colgalt2, Cspg5, Cst3, Ctdspl, Cux1, Cyp2j9, Czib, Daam2, Dbx2, Dennd5a, Dhrs2, Dio2, Dipk1c, Dlg5, Dmd, Dmrta2, Dpy19l1, Dpysl5, Ebf1, Efhd2, Efnb2, Egfr, Emid1, Emilin1,
Ezr, F930015N05Rik, Fam167a, Fam181b, Fam53b, Fbln2, Fbxl20, Fgd4, Fhdc1, Fibin, Fjx1, Fndc5, Folh1, Fut8, Gas7, Gfap, Gid4, Gli2, GM9747, Gng11, Gpam, Gpd1, Gpm6b, Gpr153, Gria2,
Grk3, Grm5, Gulp1, Hapln1, Hoxa1, Hsd17b13, Id4, Igdcc4, Irx3, Irx3os, Irx5, Itga6, Itga9, Jag1, Kank2, Kcne5, Kcnmb4, Kcnv1, Kif21a, Klf15, Klf3, Klhl8, Klk9, Lfng, Lgi4,
Lgr4, Lifr, Limch1, Lix1, Lmcd1, Lrig1, Lrtm2, Lxn, Fez1, Mamdc2, Mcc, Mid2, Mkx, Mmd2, Mtus1, Myh14, Myo6, Myzap, Nacc2, Ndp, Nfatc1, Nfia, Nfib, Nid1, Nkain2,
Nr3c1, Nrp2, Ntsr2, Nwd1, Nxph1, Obsl1, P2ry1, P2ry12, P4ha3, Papss2, Paqr8, Pard3b, Pax6, Pcdh18, Pck2, Pdgfrl, Per3, Phka1, Piezo2, Plcd4, Plce1, Plekha5, Plekhg1, Plxdc2, Prdm16,
Prex1, Proser2, Prpf40b, Psat1, Ptprd, Ptprs, Pygb, Rab30, Rassf3, Rbms3, Rgma, Rgmb, Rgs5, Rnf182, Rp1, RP24-160I20.1, Runx1t1, Rxfp1, Sall1, Satb1, Scarb2, Scrn1, Sec14l1, Sema3e, Sema4b,
Sema6d, Septin8, Sgms1, Sipa1l1, Slc1a3, Slc25a18, Slc35h1, Slc38a3, Slc6a11, Slc7a2, Slc8a3, Slco1c1, Sncaip, Sntb1, Snx9, Sox1, Sparcl1, Spart, Spats2l, St3gal4, St6gal2, Sulf1, Susd5, Svep1, Tacc1,
Tbc1d4, Tbc1d5, Tbx2, Tbx4, Tecta, Tgfbr2, Thrsp, Tmem229a, Tmtc2, Tnfaip6, Tril, Trim2, Tspan6, Tst, Tulp3, Whrn, Wscd1, Wwc1, Yap1, Zbtb20, Zbtb7c, Zfp217, Zfp36l1, Zfp867, Zfp979

Down-regulated or lower (250):
1110004F10Rik, 2610318N02Rik, 5031439G07Rik, A930009A15Rik, Aard, Abcc1, Abcg2, Abhd2, Abtb2, Acan, Adamts15, Adamts4, Adamts1, Add3, AF529169, Agpat4, Aif1l, Aifm2, Ajap1, Akap13, Ankrd34c, Arhgap11a, Arhgap35, Arl4a, Arpc1a,
Atp10b, Barx2, Basp1, Baz2a, Bzw2, Camsap2, Cd109, Cd44, Cdc42se2, Cela1, Chaf1b, Chml, Chn2, Chrna4, Chst11, Clca3a1, Clic1, Cntn1, Cntn4, Cobll1, Col18a1, Coq7, Crmp1, Cryl1, Cstb,
Cttn, D630003M21Rik, Dach2, Dbpht2, Ddx25, Ddx3x, Dll1, Dll3, Dmrtb1, Dnah2, Dpysl3, Dpysl4, Dusp10, Dusp26, Dynlt3, Elovl7, Emb, Emilin2, Epb41l4b, Erg, Ermp1, Etv4, Etv6, Eya2, F3,
Fbxo36, Fip1l1, Fnip2, Frmd8, Fscn1, Gab1, Galnt6, Gap43, Gapdh, Gars1, Gas6, Gdnf, Get3, Gfra1, Gla, Glce, Gm10243, Gm16510, Gm6368, Gm6594, Gm7125, Gng3, Gpc1, Gpi1, Gpx1,
Grik3, Gsn, Gsx1, Gsx2, Gtf2ird1, Hmga1, Hmga1b, Hook1, Hspa2, Hspg2, Hunk, Igf2bp2, Iglon5, Insr, Itga7, Itga8, Kcnd2, Kcnip1, Kcnk2, Kctd3, Kif13a, Lama1, Lcorl, Lpcat1, Lyve1,
Marchf4, Masp1, Mcam, Mical1, Mindy1, Mmp14, Mtmr7, Myo16, Myo5a, Myo5b, Myrf, Nacad, Nav3, Neb, Nebl, Nfatc2, Nfil3, Nipal1, Nras, Nt5dc1, Nt5e, Oaf, Olfml2b, Olig2, P3h2,
Pak3, Parvb, Pcbp4, Pcdh17, Pcdhac2, Pcgf3, Pcolce, Pde9a, Pdlim2, Pik3cb, Pim3, Plcd1, Plpp2, Pnlip, Pnpla3, Polr2a, Ppp2r2a, Prokr1, Prox1, Prune1, Prune2, Psmb7, Psmd1, Pstpip2, Ptchd4,
Ptpn1, Ptpre, Ptprk, Pwwp3b, Pxdc1, Rab2a, Rab44, Rara, Rarb, Rasa2, Reep1, Rell1, Repin1, Rgs20, Rnf19a, Rpl35a-ps2, Rpl35a-ps3, Rpl35a-ps4, Rpl35a-ps6, S100a1, S100a10, Samd4b, Scarb1, Scel, Sdc1,
Sema3d, Sertad4b, Sh3gl3, Sh3kbp1, Shc4, Slc14a1, Slc16a6, Slc1a1, Slc27a6, Slc2a1, Slc44a5, Slc45a4, Slit2, Smoc1, Sntb2, Spata6, Srgap1, St3gal6, Steap3, Stk39, Sv2c, Syne3, Syt4, Sytl2, Tbc1d16,
Tex15, Tfap2a, Tgfa, Thbs1, Timp1, Tmem176a, Tmem176b, Tmem255a, Tmem255b, Tmem35a, Tnks, Tns2, Trib3, Trp53i11, Tshz2, Ubc, Ube2e2, Ube2s, Unc5c, Usp24, Vash2, Vat1l, Vezf1, Vill, Vwc2

Set: Retrovirus Pdgfb Glioma Olig2Cko GSE71493 1
Study: GSE71493
